Organism: Homo sapiens
Source: Enrichr library L1000 Kinase and GPCR Perturbations
Set type: genes differentially expressed after knockdown, knockout, mutation or overexpression of the named gene
Resource: https://clue.io/

Up-regulated or higher (300):
ABO, ACE, ACOXL, ACVR1B, ADCY10, ADD2, ADRA1A, ADTRP, AGL, AKIRIN2-AS1, ALDH1L1, AMELX, ANKRD36BP2, AP4E1, APOBR, ARHGAP26, ARK2N, ARMH3, ARSD, ATP6V1C1, ATP8B3, ATXN3, AVPR1A, B3GALT1, BHLHE40,
BMPR2, BPNT1, BRSK2, C3orf36, CACNA1C, CACNA1G, CACNG5, CAPN2, CASS4, CAT, CCDC121, CCNP, CCNT1, CDK18, CDK2AP2, CEP41, CFAP68, CHPF, CHRM3, CIITA, CNOT4, CNTN5, CNTNAP3B, CPLANE2, CRTC1,
CSF2, CUBN, CUL3, CUL9, CYP39A1, CYP7A1, CYSLTR2, DCAF13, DCSTAMP, DCX, DDO, DHDDS, DLGAP4, DNAJC28, EEA1, ERAP1, ESS2, EXOSC1, F9, FAM204A, FAM224A, FBXL12, FBXL18, FBXO21, FBXW10B,
FCGR1A, FETUB, FLT4, FOXJ2, FOXO3, FRYL, FSCN2, FZD7, GAB2, GADD45A, GADD45GIP1, GBX2, GCM1, GCM2, GHRHR, GJB5, GNRH1, GPLD1, GPR137, GPR27, GPR50, GPR75, GRM8, GSC2, GTPBP10,
H2BC11, H2BC15, H3-4, H6PD, HCG4B, HCRTR1, HES2, HIVEP3, HMBS, HNRNPA3P1, HOXD11, HS3ST3B1, HSPG2, IFT54, IL17A, IL22, IL25, IL26, IMPG1, ITGB8, ITPKB, ITSN2, JRKL, KCMF1, KCNMB2,
KIAA0930, KLF8, KLHL22, KNL1, KRTAP9-9, LATS1, LCOR, LMX1B, LNPEP, LOC100287387, LOC1720, LRRTM2, LY6G6D, MAGEB3, MAPK4, MBL1P, METTL8, MFSD12, MGC4859, MKRN1, MKRN3, MKS1, MMP1, MPIG6B, MRAS,
MROH9, MTRF1, MVK, MYCNOS, MYL9, MYO1C, MYO7B, MZF1, NABP1, NCOA1, NDUFB4, NEUROG2, NF1, NFKB2, NFRKB, NPBWR2, NPHP1, NR6A1, OBSCN, OR2B6, OR3A1, OR3A2, OR7A10, OR7C1, PARD6B,
PARP8, PBX3, PCDH11X, PCDHA2, PCDHB17P, PCNX2, PDE12, PDE6B, PIK3R3, PKD2L2, PLA2G12A, PLA2G2F, PLA2G4A, PLIN2, POPDC2, POTEKP, POU4F3, POU6F2, PPARA, PPIAL4A, PPIB, PRDM10, PRKAG2, PRR14L, PSG1,
PSG3, PSG4, PTPRO, PURG, RAB40A, RAB9BP1, RASAL2, RASSF4, RCOR3, RHBDL1, RHPN1-AS1, RIMS2, RNF39, RORB, RPA4, RPL37, RPS17, RPS3, RPS6, RREB1, RRP12, RTL10, RUNX1, RXFP3, SENP5,
SH2B2, SIGLEC8, SIK2, SLC22A2, SLC2A11, SLC2A4, SLC2A6, SNAPC4, SNX13, SNX16, SPACA1, SPATA31F2P, SPRING1, SRCAP, STAMBPL1, STK3, STX6, SUMO4, SUPT7L, TAAR5, TAF13, TAF5L, TAS2R13, TAS2R9, TBX1,
TBX5, TECPR2, TEX12, TEX28, THAP7, THRA, TLK2, TLL2, TMEM212, TMEM63A, TMEM8B, TNFRSF10D, TRIP11, TRPC5, TTTY2, UBR2, UCP1, ULK1, UST, UVRAG, VENTXP1, VPS50, VPS53, WBP2, WNT3,
WSCD2, XIAP, XRCC3, YIPF4, YY2, ZDHHC18, ZFYVE26, ZIM2, ZNF214, ZNF225, ZNF254, ZNF322P1, ZNF345, ZNF407, ZNF440, ZNF460, ZNF510, ZNF549, ZNF696, ZNF7, ZNF749, ZNF768, ZNF79, ZNF81, ZXDB

Down-regulated or lower (300):
ABCB4, ABCB8, ABCD3, ABCG4, AGFG2, AKAP11, AKR1A1, AKR1B1, AKR7A2, ALG8, AMELY, AMPD3, ANAPC1, ANKMY1, AOC4P, APBB1, APPL2, ARHGAP19, ASF1B, ASPH, ATP5F1B, ATP5MC3, ATP9B, ATXN7, BAP1,
BBLN, BIN3, BIRC5, BLMH, BOLA1, BORA, BSN, C11ORF48, C2CD5, C6orf47, CACTIN, CATSPERZ, CCDC57, CCNJ, CD248, CDC20, CDC23, CDC25B, CDC25C, CDCA8, CENPF, CENPM, CENPO, CENPS, CFAP74,
CFHR2, CHRNA6, CIAPIN1, CMC2, CNOT9, COPS6, COX8A, CPLX2, CPSF6, CRYGA, CRYGC, CTDSPL, CYP2A7P1, DCAF11, DCAF15, DCPS, DCTN2, DDX39A, DDX51, DDX54, DERA, DHX58, DNAJC22, DPAGT1, DPF3,
DRG1, DYNC1LI1, DYNC2I1, E2F1, EFCAB6, EHMT1, EIF2B1, EIF4EBP2, ENOSF1, EPHX3, EWSR1, EXOG, FAM110D, FAM111A, FAM86B1, FANCC, FASLG, FBXL15, FEN1, FHIP2B, FNDC8, FRG1, GCAT, GCH1, GDF15,
GFRA2, GJB1, GK2, GLRA1, GLUD2, GPR135, GPX5, GRPEL1, GTSE1, HAUS4, HGD, HJURP, HMGB3P1, HPRT1, HTR5A, ICMT, IQGAP2, JADE3, KCNC2, KCNQ4, KDM1A, KIF15, KIF22, KIFC1, KIR2DS5,
KLHL3, KPNA2, KRABD4, LAMA1, LANCL2, LCMT1, LETM1, LIPC, LOC100507284, LRRC20, LSM1, LSM3, LSM4, LYZL6, MADCAM1, MAGEH1, MCM3AP, METTL5, MGMT, MID1, MIOS, MIR600HG, MNAT1, MOGAT2, MRPL12,
MRPL23, MTMR6, MTMR8, MTNAP1, MYF6, NADK, NCAPH, NCOA3, NDC1, NDE1, NEUROG3, NIPSNAP1, NKX2-8, NME4, NOP56, NRF1, NUP188, NUP50, OGG1, OR10C1, ORC6, OXA1L, P2RY10, PAK6, PANK4,
PARD3, PBOV1, PCF11, PCIF1, PDCD2, PDHX, PDSS1, PFDN1, PGK2, PHGDH, PIK3C2G, PIWIL2, PLK1, PLK4, PLSCR1, POLB, POLD3, POLDIP3, POLE, PPFIA3, PPP1R2C, PPP3CB, PPY, PPY2P, PRAF2,
PRDM16, PRDM4, PRM1, PRMT5, PRRC2A, PRSS3, PSMA1, PTPA, PTPN12, PTPN18, PTPRG, PTTG3P, PUDP, PXMP2, PZP, QSER1, R3HCC1, RAD9A, RASSF7, RBM12, RENBP, RETREG2, RFC1, RPF1, RPLP0,
RPS20, RPS6KB1, RRM1, RRM2, RTCB, RUNDC3A, RXRG, S100A4, S1PR1, SCAMP4, SCFD1, SCNN1G, SDHA, SDHB, SEPHS1, SHBG, SIGIRR, SLC13A2, SLC25A22, SLC38A4, SLC39A6, SLC9A5, SMG6, SNRPA, SNRPB,
SNRPE, SNX27, SNX6, SP140, SPCS1, SRRT, SS18L2, STK16, STK24, SURF1, SURF2, SUZ12, TADA3, TAX1BP3, TBXAS1, TCEAL4, TCF3, TDG, TEDC2, TEX11, TEX264, THRAP3, THTPA, TIAL1, TJP3,
TK2, TMEM238L, TPM1, TRAIP, TRIM33, TSPAN4, TSSK1B, TTC23, TUBB3, TXN2, TXNRD1, TYMS, UBR7, UPF3A, UTS2, WDR11, WDR74, WRN, XRCC1, ZDHHC6, ZFTRAF1, ZMYM3, ZNF221, ZNF3, ZNF484

Set: CDK16 knockdown 96h A549
